Organism: Homo sapiens
Source: Enrichr library LINCS L1000 Chem Pert
Set type: genes differentially expressed after treatment with a drug or compound
Resource: https://clue.io/

Up-regulated or higher (48):
- ACO2 (aconitase 2)
- ANP32A (acidic nuclear phosphoprotein 32 family member A)
- SYNRG (synergin gamma)
- LHCGR (luteinizing hormone/choriogonadotropin receptor)
- CYP4A11 (cytochrome P450 family 4 subfamily A member 11)
- CDC45 (cell division cycle 45)
- CLCNKB (chloride voltage-gated channel Kb)
- CD3G (CD3 gamma subunit of T-cell receptor complex)
- DEXI (Dexi homolog)
- RAB11B (RAB11B, member RAS oncogene family)
- ARID5B (AT-rich interaction domain 5B)
- CCKAR (cholecystokinin A receptor)
- ARHGAP35 (Rho GTPase activating protein 35)
- BCL10 (BCL10 immune signaling adaptor)
- NR0B2 (nuclear receptor subfamily 0 group B member 2)
- APRT (adenine phosphoribosyltransferase)
- CD4 (CD4 molecule)
- CDK1 (cyclin dependent kinase 1)
- DLK2 (delta like non-canonical Notch ligand 2)
- PLEKHH3 (pleckstrin homology, MyTH4 and FERM domain containing H3)
- CRBN (cereblon)
- DDX49 (DEAD-box helicase 49)
- CLN3 (CLN3 lysosomal/endosomal transmembrane protein, battenin)
- ALDOA (aldolase, fructose-bisphosphate A)
- CASKIN2 (CASK interacting protein 2)
- CYP1A1 (cytochrome P450 family 1 subfamily A member 1)
- ALDH9A1 (aldehyde dehydrogenase 9 family member A1)
- ADH5 (alcohol dehydrogenase 5 (class III), chi polypeptide)
- ELAC2 (elaC ribonuclease Z 2)
- RALB (RAS like proto-oncogene B)
- ADCY2 (adenylate cyclase 2)
- FNDC4 (fibronectin type III domain containing 4)
- POLD4 (DNA polymerase delta 4, accessory subunit)
- HPRT1 (hypoxanthine phosphoribosyltransferase 1)
- GINS3 (GINS complex subunit 3)
- CORIN (corin, serine peptidase)
- AAGAB (alpha and gamma adaptin binding protein)
- DEFB1 (defensin beta 1)
- AKR1C3 (aldo-keto reductase family 1 member C3)
- CLEC1B (C-type lectin domain family 1 member B)
- ANKRA2 (ankyrin repeat family A member 2)
- KLK3 (kallikrein related peptidase 3)
- DNAJC24 (DnaJ heat shock protein family (Hsp40) member C24)
- NR0B1 (nuclear receptor subfamily 0 group B member 1)
- KRT4 (keratin 4)
- SYK (spleen associated tyrosine kinase)
- ISG20 (interferon stimulated exonuclease gene 20)
- AOX1 (aldehyde oxidase 1)

Down-regulated or lower (44):
ABCC8, ABHD2, ABR, ACSBG1, ADCY9, AMDHD2, ANK2, ARNT2, ASAP2, C2CD2, CD47, CENPS, CIC, COL4A3, COL5A1, COPS7B, CRYGB, CRYGC, DAXX, DKC1, EFHD1, EIF4G1, GATA2, GEMIN2, GSTZ1,
HGF, HTR2C, HTR3A, IL16, KCNF1, LIMCH1, LRFN4, MTCL1, NPM1, NRAS, OXCT1, PRUNE1, PSME2, RAB4A, RNF19A, RPN1, SGF29, TEAD3, TFDP1

Gene set: CPC020 PC3 6H-BRD-K78373679-10.0
